Set: NDUFC1
Species: Homo sapiens
Database: Harmonizome dataset LINCS L1000 CMAP CRISPR Knockout Consensus Signatures
Description: NADH dehydrogenase (ubiquinone) 1, subcomplex unknown, 1, 6kDa. The encoded protein is a subunit of the NADH:ubiquinone oxidoreductase (complex I), the first enzyme complex in the electron transport chain located in the inner mitochondrial membrane. Alternative splicing results in multiple transcript variants. [provided by RefSeq, May 2010] (NCBI Entrez Gene Database, 4717)
Link: https://ncbi.nlm.nih.gov/gene/4717
Set type: gene perturbation
Association: gene-gene associations by differential expression of gene A following perturbation of gene B
Measurement: gene expression by L1000 assay

Increased expression (250):
XIC, NFKBIE, TUBB2A, S100A9, TCN1, GPM6B, SNAI2, GPR137B, FABP4, ROBO1, RRAGD, PLAT, AHNAK2, FIS1, DIPK1A, LRRC17, CD74, KRT14, SLC6A8, CYP4B1, IFI44L, HERC6, KRT6A, LTF, SUPV3L1,
PLBD1, S100A8, SELENOP, FN1, ANXA3, CKAP4, SLC2A1, JAG1, TNFAIP3, KRT17, HLA-DRB1, MATN2, IGSF3, ACP5, TRIB2, PRR7, RNF167, CD36, FKBP1B, GPNMB, SOBP, NCF2, TFRC, FLNA, IFI27,
C5AR1, RAB38, LXN, SLPI, FGR, TBX2, SERPINB5, KLF5, KLK11, PEG10, ASPN, FCN1, CSTA, CAPRIN2, G0S2, IFIT1, AUTS2, IER5, MAFB, MEIS1, MX1, IFIH1, GCH1, PALLD, SUCO,
ITGAM, PPP1R15A, OLFML2A, POLR1D, PKP1, KRT5, ATP1A1, HSPA2, NSG1, KLHL21, TRIM29, GULP1, TNFAIP6, H2BC5, TMEM176B, PITX3, VWF, S100A2, EGFL6, TP63, PDLIM4, HERC5, ACSL1, CSRP2, ST6GALNAC2,
RARRES2, BTG3, BTG1, ABCA1, KYNU, TNS1, EIF5A, CD83, KRT23, IFI16, FTH1, CD58, SLC16A1, BCL2A1, CAPN3, FXYD3, HMOX1, EGR1, CFB, HSPA1A, GPR87, LAMP3, PHLDA1, ASAP2, MAF,
IL1RN, TLCD3A, CLCA2, WLS, IVNS1ABP, MPPED2, SFRP1, COXFA4L2, SULT1C2, CX3CL1, DDIT3, HNMT, GAS1, ANO1, OXA1L, KLF10, SERPINB3, PRAME, NEBL, ACKR3, COL3A1, EDNRA, F5, STEAP1, GPX3,
SERPINA3, H2AC6, SV2C, LY96, GPX2, PFN2, SPATS2L, ENO2, PPP1R3C, ARG1, TMEM45A, KRT13, AKR1C2, SEMA3C, BIRC3, S100A12, ALOX5AP, PRNP, TUBB2B, IDO1, TUFT1, MMP10, EYA2, IFIT3, DST,
CXCL1, COL7A1, ZNF331, VNN1, TNFRSF10B, LITAF, EFNA1, SLC6A14, OAS1, NKX3-1, TMEM140, VPS37C, IFITM3, ISG20, PHACTR1, EHF, CLTB, SERPINB4, CFDP1, CLIP2, ZNF394, ATF3, TES, AQP3, IFI44,
IFI6, MSMB, FGL2, PHLDA3, COL4A5, KDM6B, NOP56, RBM34, RNASE1, RASGRP1, SLC7A8, C14orf132, GM2A, ISL1, BNC2, RGCC, SPRR3, BUD31, S100P, VCAM1, NUPR1, BBX, MECOM, RTP4, SOX9,
NCAM1, PPIF, FMO3, CCL4, MCL1, FSTL1, CDKN1A, PLXNA1, EGR2, FMO1, GALNT14, GUCY1A1, IFITM2, NPAS2, SMG7, PLCB1, SGCE, CDCA4, NGRN, LAMB3, GARS1, MUC16, RRBP1, L1CAM, HSPB1

Decreased expression (249):
CHP1, HOPX, RPS4Y1, ADI1, PLK1, MELK, KRT7, GFAP, MAP7, TXNDC9, LSM5, RB1, KRT20, HS2ST1, MEF2C, EIF1AY, CLU, CRIP1, FASN, CCP110, FABP1, KDM5D, PLAAT3, CRIP2, SPINK2,
ATG3, SERPINE2, PSAT1, UGT2B17, SLC27A2, ACSL5, COL2A1, CD200, CLCA1, UGT2B15, NDUFB6, APLP2, TEX30, DNAJA3, COMT, ASF1B, OIP5, SNAP25, DCK, FAR2, SPC25, PRELID3B, BLTP2, DHFR, PXMP2,
CLDND1, DHDDS, SPINK4, TK1, DCLK1, CEMIP, PSMD10, LACTB2, DEFA5, NT5E, ELF3, LAMP5, TPK1, BAALC, SLC26A3, NEDD4, COQ8A, SLC1A3, KRT8, SLC35A5, DEFA6, NKX2-1, CYTL1, SKP2, DDHD2,
ACAT2, GDE1, CD33, RPA3, PSMA2, TMEM14B, FANCG, UNG, TFF3, NRGN, SCRG1, LRP8, RPS5, CGA, NOX1, MYBL1, PRDX4, NR5A2, IFT57, STOML2, NFIB, DCXR, EFHD1, CLDN3, GREM2,
TFPI2, HPGD, MUC2, FASTKD3, ACYP2, NEIL3, NAT2, KCNJ16, SHMT1, TSPAN13, COMMD8, ATP1A2, DCPH1, KANK1, COXFA4, IFT74, YEATS4, STAU2, RPIA, MTCH2, MDFIC, CRLF3, JCHAIN, GGH, SFTPB,
BASP1, CHMP6, LMO3, ABCC4, PTP4A2, MRPL58, DCTN3, SLC34A2, SNX4, MALL, ATP9A, CBR4, SMYD2, LARS1, BIN2, HBS1L, E2F2, SLC25A46, HSPB7, RHOB, RAB25, PLCH1, AMIGO2, TPGS2, IPO13,
KBTBD11, CD320, ST18, RHOA, P4HB, TRAPPC3, SAP30, GPA33, FAM3C, P2RX1, NAT1, ARHGAP29, ASH2L, ID2, SKIC8, CTH, TIPIN, AGR2, PCK1, EDN3, LMNB2, NCAPG2, NPR3, SERPINI1, TSC22D1,
POLDIP2, SFTPA2, IL13RA2, CLPX, RIOX2, HSDL2, KRT18, RXYLT1, SNAPC3, AKAP7, STAT4, STXBP3, HDC, CCDC92, PRKACB, CASP10, SLC12A2, SPEN, RWDD3, MZB1, DDAH1, NEK3, CD55, TRIP13, MYO6,
AGPAT5, TSHR, IVD, OMG, SELENOF, MYBPC1, NFU1, PSMD11, AGA, SERPINB1, PCTP, HNRNPA3, RMND1, CHPT1, GNG11, SMYD3, ACO1, MRPL11, UFD1, PLPPR1, MACROH2A1, LAPTM4B, CHEK1, ZCCHC10, ADK,
APLNR, LASP1, ZDHHC11, ALDH2, NSD2, LRP4, RIDA, CA10, NDUFAF1, ABHD4, DMAC2L, EPCAM, TMT1A, DTWD1, RNASEH2B, HS3ST1, SNAP23, ELK3, HMMR, SLC38A1, CENPX, HACD1, CNPY3, RUBCNL
